Organism: Homo sapiens
Source: Harmonizome dataset LINCS L1000 CMAP Signatures of Differentially Expressed Genes for Small Molecules
Set type: small molecule perturbation
Association: gene-small molecule associations by differential expression of gene following small molecule perturbation
Measurement: gene expression by L1000 assay

Increased expression (157):
1060P11.3, AARS1, ABHD4, ADM, AKR1B10, AKR1C1, AKR1C2, AQP3, ARG2, ARHGEF2, ASNS, ATF3, ATF4, ATP6V1C1, ATP6V1G1, BAG3, C5AR1, CADM1, CD52, CD55, CEBPB, CHIC2, CHMP1B, CHORDC1, COL15A1,
CRISPLD2, CTH, DDIT3, DDIT4, DIO2, DNAJB1, DNAJB4, DNAJB9, DNAJC6, DNTTIP2, DUSP1, EDEM1, EGR1, ERP44, F2RL1, FOS, FOSL1, FOXO3, FTH1, GABPB1, GABRP, GARS1, GCLM, GEM, GFPT1,
GHITM, HBEGF, HBP1, HCAR3, HERPUD1, HMOX1, HPSE, HSPA1A, HSPA4L, HSPA6, HSPA8, HSPD1, HSPH1, HTATIP2, IER5, IFRD1, IL7R, INHBE, ISG20, ITGBL1, KCNJ15, KCTD5, KDM6B, KLF4, KLHL24,
KRT18, KRT6A, KRT6B, KYNU, LAMP2, LBH, LDLR, LIMCH1, LRP10, LTBP2, MAFF, MAGEB2, MAP1B, MAP1LC3B, MBNL2, MCL1, ME1, ME2, MIR22HG, MTHFD2, MYO1B, NAMPT, NEBL, NFATC1, NIBAN1,
NPC1, NPL, NTRK2, ODC1, P4HA2, PELI1, PGC, PKP1, PMP22, POPDC3, PPP1R15A, PSEN1, PTPRO, PTX3, QPCT, RB1CC1, RGCC, RHOQ, RND3, S100A12, S100P, SARS1, SAT1, SERPINE1, SERPINH1,
SFN, SFTPB, SGK1, SH3GLB1, SIK1, SLC2A3, SLC3A2, SLC7A11, SPAG9, SPRR1A, SPRR3, SQSTM1, STC2, TBPL1, TFPI, TGFBI, THBD, TM4SF1, TMBIM6, TMED5, TPD52, TPD52L2, TREM1, TRIB3, TXNRD1,
TYMP, UBR4, UGDH, UPP1, WARS1, YPEL5, ZFP36

Decreased expression (79):
ACACB, ACSF2, ACTG2, ADH1B, ADIRF, ARHGDIB, ATP5ME, BMP4, BST2, C3, CAMK2N1, CDC20, CDH6, CDK1, CEBPA, CFB, CHL1, CHRDL1, CP, CRYBG1, CTSG, CXCL12, DHRS11, DUT, EBP,
ERBB2, ESR1, FCGBP, FEZ1, FRZB, GATM, GOLGA8H, GPRC5B, GPX3, HLF, ID2, IFIT1, IFITM1, IFITM2, IFITM3, IGFBP7, ITGB1BP1, LOC100505650, LSM5, MAOB, MAP4K1, MEIS1, MXRA5, NAT1, NPTX1,
NR2F2, NREP, NRN1, PCNA, PLIN1, PON2, PRKAR2B, PROM1, PSMB8, PTGS1, PXMP2, RARRES1, RARRES2, RGS1, RUNX3, SELENBP1, SLC26A2, SLC4A4, SORBS3, SORL1, SOX4, ST6GAL1, TFAP2B, TFPI2, TNS3,
TOP2A, TUBB, VTCN1, WFDC2

Gene set: BRD-K00910650_NCGC00242335-01_HEPG2_6.0_h_10.0_um
